# CPC017 A375 6H-homoharringtonine-10.0

Organism: Homo sapiens
Source: Enrichr library LINCS L1000 Chem Pert
Set type: genes differentially expressed after treatment with a drug or compound
Resource: https://clue.io/

Up-regulated or higher (123):
EIF4B DSN1 REG1CP CA4 ATP6V0E1 MAP2K5 CLDN7 PRCP SZRD1 ANKRD10 JPT2 P4HA2 HIC2 ANXA4 CCDC59 ECH1 PHKB UTP14A DNTTIP2 DGKA ERBIN ELAC2 AURKA TAF1A CACNG4
NRIP3 ODR4 HLF GZMA ARHGEF3 MFF MAP3K7 C1orf116 SYK KCNK10 ITGA5 ERAP1 TLCD3A P4HTM TCF3 AMDHD2 CCR9 HOMER2 ABCA5 PWP1 C11orf71 NABP1 UBE2C MAMLD1 ADAMTS7
CEP104 IPO13 RHOV ELF5 GALNT1 FAM149B1 IL13RA1 ITGA6 CA14 GALNS CCND2 AAK1 GIN1 GAR1 EIF4EBP2 LAP3 ANGPTL2 DNAAF2 UBQLN2 DMAC2 BCL7C ESR1 CENPF TCERG1 ARID5B
EHD2 HDAC6 RAD50 ATP11A EI24 NCR3 CARMIL1 DGCR11 COPZ2 AQP1 ARHGAP35 AP2S1 NBR1 EIF1AX BCLAF1 CD6 PAGR1 ALDH7A1 H2BC4 SPEN CD44 CRISP1 HGD FRY GAPDH
EN1 DYRK2 MAP2K2 CACNG5 NOS3 CALU MAP1A DSG2 DR1 FUBP1 GYPA FAM174C INKA2 KLF3-AS1 DYSF HNF4G MBNL1 GPR107 AK2 CHD8 UBTD1 CNIH3 ACTL8

Down-regulated or lower (90):
- ACOT7 (acyl-CoA thioesterase 7)
- CD81 (CD81 molecule)
- FAM182B (family with sequence similarity 182 member B)
- LAMB4 (laminin subunit beta 4)
- CDH6 (cadherin 6)
- DLK2 (delta like non-canonical Notch ligand 2)
- ADAM17 (ADAM metallopeptidase domain 17)
- LINC00574 (long independently transcribed non-coding RNA 574)
- ANKRD12 (ankyrin repeat domain 12)
- RFC5 (replication factor C subunit 5)
- GZMK (granzyme K)
- HMBS (hydroxymethylbilane synthase)
- RBM8A (RNA binding motif protein 8A)
- ATRN (attractin)
- CD33 (CD33 molecule)
- HSPA13 (heat shock protein family A (Hsp70) member 13)
- BCKDHB (branched chain keto acid dehydrogenase E1 subunit beta)
- CNOT4 (CCR4-NOT transcription complex subunit 4)
- INVS (inversin)
- DKC1 (dyskerin pseudouridine synthase 1)
- USP22 (ubiquitin specific peptidase 22)
- ATP6V0A1 (ATPase H+ transporting V0 subunit a1)
- CDC25C (cell division cycle 25C)
- ADK (adenosine kinase)
- FAM53B (family with sequence similarity 53 member B)
- AHCYL2 (adenosylhomocysteinase like 2)
- ELP4 (elongator acetyltransferase complex subunit 4)
- GAPDH (glyceraldehyde-3-phosphate dehydrogenase)
- CTNNA1 (catenin alpha 1)
- P2RY2 (purinergic receptor P2Y2)
- LRTM1 (leucine rich repeat transmembrane protein 1)
- CRK (CRK proto-oncogene, adaptor protein)
- COPB2 (coat protein complex I subunit beta 2)
- ALOX5AP (arachidonate 5-lipoxygenase activating protein)
- CAPN1 (calpain 1)
- IGF2R (insulin like growth factor 2 receptor)
- ANK1 (ankyrin 1)
- FH (fumarate hydratase)
- G3BP2 (G3BP stress granule assembly factor 2)
- IL12A (interleukin 12A)
- RNF34 (ring finger protein 34)
- DNAJC7 (DnaJ heat shock protein family (Hsp40) member C7)
- PPP2R5D (protein phosphatase 2 regulatory subunit B'delta)
- CACNA1I (calcium voltage-gated channel subunit alpha1 I)
- DICER1 (dicer 1, ribonuclease III)
- CTDP1 (CTD phosphatase 1)
- PUM2 (pumilio RNA binding family member 2)
- CASP7 (caspase 7)
- ACAA2 (acetyl-CoA acyltransferase 2)
- RPL39L (ribosomal protein L39 like)
- IDUA (alpha-L-iduronidase)
- COPZ1 (coat protein complex I subunit zeta 1)
- CROCC (ciliary rootlet coiled-coil, rootletin)
- IFT122 (intraflagellar transport 122)
- GFI1B (growth factor independent 1B transcriptional repressor)
- CRISP3 (cysteine rich secretory protein 3)
- ADCK2 (aarF domain containing kinase 2)
- ASS1 (argininosuccinate synthase 1)
- DMAC2L (distal membrane arm assembly component 2 like)
- OR10J1 (olfactory receptor family 10 subfamily J member 1)
- AFF1 (ALF transcription elongation factor 1)
- CSF2RA (colony stimulating factor 2 receptor subunit alpha)
- ADO (2-aminoethanethiol dioxygenase)
- PUF60 (poly(U) binding splicing factor 60)
- NOX1 (NADPH oxidase 1)
- RNMT (RNA guanine-7 methyltransferase)
- KRT31 (keratin 31)
- IFNGR1 (interferon gamma receptor 1)
- SYNRG (synergin gamma)
- BDH1 (3-hydroxybutyrate dehydrogenase 1)
- ABCE1 (ATP binding cassette subfamily E member 1)
- CASKIN2 (CASK interacting protein 2)
- SBSPON (somatomedin B and thrombospondin type 1 domain containing)
- NGRN (neugrin, neurite outgrowth associated)
- STAT5B (signal transducer and activator of transcription 5B)
- GMFB (glia maturation factor beta)
- FRS2 (fibroblast growth factor receptor substrate 2)
- TMEM258 (transmembrane protein 258)
- COL10A1 (collagen type X alpha 1 chain)
- PPP1R15A (protein phosphatase 1 regulatory subunit 15A)
- DUSP7 (dual specificity phosphatase 7)
- EP300 (EP300 lysine acetyltransferase)
- AZGP1P1 (AZGP1 pseudogene 1)
- BABAM2 (BRISC and BRCA1 A complex member 2)
- FKBP1A (FKBP prolyl isomerase 1A)
- CS (citrate synthase)
- HFE (homeostatic iron regulator)
- EYA2 (EYA transcriptional coactivator and phosphatase 2)
- CLASP2 (cytoplasmic linker associated protein 2)
- OGT (O-linked N-acetylglucosamine (GlcNAc) transferase)
